CPC013 A375 6H-nrb 04155-10.0
Homo sapiens, Enrichr library LINCS L1000 Chem Pert

Set type: genes differentially expressed after treatment with a drug or compound
Resource: https://clue.io/

Up-regulated or higher (72):
KIF5C, UBQLN2, PIGV, MNAT1, IGHM, CAPRIN1, CHD3, PPCDC, ACTL7B, RENBP, PTK2B, LAG3, C11ORF48, TJAP1, AMT, ERLIN1, CD81, NR0B1, HADH, FOXC2, EP300, BSPRY, NR0B2, HSP90B1, CENPC,
AASS, SYNGR3, ANK1, MELK, CAPN11, HCRT, DSP, CDHR1, NREP, UBE2C, AMZ2, ACSF2, IL16, AKAP8L, HNF4G, DTL, CD4, CCDC144A, C5, APOE, AKAP9, ELK4, RETSAT, C11orf71, TCERG1,
SGF29, TBC1D1, AP2S1, CDH3, PHGDH, AKAP13, CLN3, COPZ2, HOMER2, CDC14B, ANKRD12, MIA2, ADH5, LAP3, RITA1, CYP1A2, DICER1, ZNF10, DBP, ZNF586, CEP68, ADCYAP1

Down-regulated or lower (53):
- DNAH3 (dynein axonemal heavy chain 3)
- RAC2 (Rac family small GTPase 2)
- AKR1C1 (aldo-keto reductase family 1 member C1)
- HLA-DMA (major histocompatibility complex, class II, DM alpha)
- AGPAT1 (1-acylglycerol-3-phosphate O-acyltransferase 1)
- BLNK (B cell linker)
- CSNK2A1 (casein kinase 2 alpha 1)
- CDKN2D (cyclin dependent kinase inhibitor 2D)
- USP22 (ubiquitin specific peptidase 22)
- CALM1 (calmodulin 1)
- GUF1 (GTP binding elongation factor GUF1)
- EGFR (epidermal growth factor receptor)
- ZNF83 (zinc finger protein 83)
- ZNF783 (zinc finger protein 783)
- TP53BP2 (tumor protein p53 binding protein 2)
- DDR1 (discoidin domain receptor tyrosine kinase 1)
- POP4 (POP4 ribonuclease P/MRP subunit)
- HESX1 (HESX homeobox 1)
- PPP2R5D (protein phosphatase 2 regulatory subunit B'delta)
- LINC01565 (long independently transcribed non-coding RNA 1565)
- PPWD1 (peptidylprolyl isomerase domain and WD repeat containing 1)
- DYRK1B (dual specificity tyrosine phosphorylation regulated kinase 1B)
- CMPK1 (cytidine/uridine monophosphate kinase 1)
- ASF1B (anti-silencing function 1B histone chaperone)
- CDK10 (cyclin dependent kinase 10)
- LSR (lipolysis stimulated lipoprotein receptor)
- CARMIL1 (capping protein regulator and myosin 1 linker 1)
- ECEL1 (endothelin converting enzyme like 1)
- CD33 (CD33 molecule)
- PTPN1 (protein tyrosine phosphatase non-receptor type 1)
- BLOC1S1 (biogenesis of lysosomal organelles complex 1 subunit 1)
- EBP (EBP cholestenol delta-isomerase)
- PIN1P1 (peptidylprolyl cis/trans isomerase, NIMA-interacting 1 pseudogene 1)
- PARP1 (poly(ADP-ribose) polymerase 1)
- H2BC8 (H2B clustered histone 8)
- ZNF821 (zinc finger protein 821)
- JMJD6 (jumonji domain containing 6, arginine demethylase and lysine hydroxylase)
- NRCAM (neuronal cell adhesion molecule)
- NTRK2 (neurotrophic receptor tyrosine kinase 2)
- AKT1 (AKT serine/threonine kinase 1)
- ACSBG1 (acyl-CoA synthetase bubblegum family member 1)
- CYP2A7 (cytochrome P450 family 2 subfamily A member 7)
- ID4 (inhibitor of DNA binding 4)
- ZNF862 (zinc finger protein 862)
- EYA2 (EYA transcriptional coactivator and phosphatase 2)
- IL21R (interleukin 21 receptor)
- CSPG4 (chondroitin sulfate proteoglycan 4)
- FOXG1 (forkhead box G1)
- COPE (coat protein complex I subunit epsilon)
- ZNHIT2 (zinc finger HIT-type containing 2)
- CENPM (centromere protein M)
- CPSF7 (cleavage and polyadenylation specific factor 7)
- ATP2B1 (ATPase plasma membrane Ca2+ transporting 1)
